# CPC009 PC3 6H-BRD-K36354764-10.0

Organism: Homo sapiens
Source: Enrichr library LINCS L1000 Chem Pert
Set type: genes differentially expressed after treatment with a drug or compound
Resource: https://clue.io/

Up-regulated or higher (21):
- ABAT (4-aminobutyrate aminotransferase)
- ADH5 (alcohol dehydrogenase 5 (class III), chi polypeptide)
- ALDOB (aldolase, fructose-bisphosphate B)
- ANK1 (ankyrin 1)
- BCR (BCR activator of RhoGEF and GTPase)
- CCKAR (cholecystokinin A receptor)
- CDHR1 (cadherin related family member 1)
- CEP97 (centrosomal protein 97)
- EID1 (EP300 interacting inhibitor of differentiation 1)
- ERLIN1 (ER lipid raft associated 1)
- ESR1 (estrogen receptor 1)
- FN1 (fibronectin 1)
- GRM4 (glutamate metabotropic receptor 4)
- GYG2 (glycogenin 2)
- HOMER2 (homer scaffold protein 2)
- HSP90B1 (heat shock protein 90 beta family member 1)
- PHGDH (phosphoglycerate dehydrogenase)
- PTK2B (protein tyrosine kinase 2 beta)
- RNF34 (ring finger protein 34)
- SMC1A (structural maintenance of chromosomes 1A)
- SMNDC1 (survival motor neuron domain containing 1)

Down-regulated or lower (8):
- CMPK1 (cytidine/uridine monophosphate kinase 1)
- RECK (reversion inducing cysteine rich protein with kazal motifs)
- CPNE3 (copine 3)
- LOX (lysyl oxidase)
- NUS1P3 (NUS1 pseudogene 3)
- PLXND1 (plexin D1)
- MAPKAPK2 (MAPK activated protein kinase 2)
- DAXX (death domain associated protein)
